Organism: Homo sapiens
Source: Enrichr library LINCS L1000 Chem Pert
Set type: genes differentially expressed after treatment with a drug or compound
Resource: https://clue.io/

Up-regulated or higher (16):
- ITFG2 (integrin alpha FG-GAP repeat containing 2)
- KIF15 (kinesin family member 15)
- NR0B2 (nuclear receptor subfamily 0 group B member 2)
- CSF1 (colony stimulating factor 1)
- BTF3P11 (basic transcription factor 3 pseudogene 11)
- PRKG1 (protein kinase cGMP-dependent 1)
- IMPG1 (interphotoreceptor matrix proteoglycan 1)
- ADCY1 (adenylate cyclase 1)
- DTNB (dystrobrevin beta)
- SIGLEC8 (sialic acid binding Ig like lectin 8)
- KHSRP (KH-type splicing regulatory protein)
- IPO7 (importin 7)
- ALG8 (ALG8 alpha-1,3-glucosyltransferase)
- SPICE1 (spindle and centriole associated protein 1)
- NR0B1 (nuclear receptor subfamily 0 group B member 1)
- ACKR4 (atypical chemokine receptor 4)

Down-regulated or lower (37):
ACAA2, ADAM17, ADRB2, ALDH3B1, AREG, ARHGAP25, ARSD, ASB4, CACYBP, CASP2, CENPN, CETN1, CHRD, CISD1, COPS8, COPZ1, CREBBP, CSGALNACT2, CSN2, DDX19A, EYA2, FPR2, GBE1, GPAA1, HBS1L,
ITGB3BP, KLHL20, LSR, MAPKAPK5, PIN1, POLE2, POU4F3, RAI14, RGS10, TAX1BP1, TICAM1, TMCO1

Gene set: CPD001 MCF7 6H-alprenolol hydrochloride-10.0
